BRD-K79239947_PF 573228_HA1E_24_h_3.33_um
Homo sapiens, Harmonizome dataset LINCS L1000 CMAP Signatures of Differentially Expressed Genes for Small Molecules

Set type: small molecule perturbation
Association: gene-small molecule associations by differential expression of gene following small molecule perturbation
Measurement: gene expression by L1000 assay

Increased expression (44):
- 1060P11.3
- ADIRF (adipogenesis regulatory factor)
- AKR1B1 (aldo-keto reductase family 1 member B)
- ATP1B3 (ATPase Na+/K+ transporting subunit beta 3)
- CEP15 (centrosomal protein 15)
- CHI3L2 (chitinase 3 like 2)
- COL4A3 (collagen type IV alpha 3 chain)
- CRIM1 (cysteine rich transmembrane BMP regulator 1)
- CRYAB (crystallin alpha B)
- CXCL13 (C-X-C motif chemokine ligand 13)
- CYP1B1 (cytochrome P450 family 1 subfamily B member 1)
- CYP4B1 (cytochrome P450 family 4 subfamily B member 1)
- DDX3Y (DEAD-box helicase 3 Y-linked)
- FGFR2 (fibroblast growth factor receptor 2)
- GDF15 (growth differentiation factor 15)
- GPR137B (G protein-coupled receptor 137B)
- GSTP1 (glutathione S-transferase pi 1)
- H1-2 (H1.2 linker histone, cluster member)
- H2AC6 (H2A clustered histone 6)
- HSPB8 (heat shock protein family B (small) member 8)
- IGKV1-5 (immunoglobulin kappa variable 1-5)
- KAZN (kazrin, periplakin interacting protein)
- KCNJ16 (potassium inwardly rectifying channel subfamily J member 16)
- KDM5D (lysine demethylase 5D)
- KRT7 (keratin 7)
- LBH (LBH regulator of Wnt signaling pathway)
- MT1M (metallothionein 1M)
- NME4 (NME/NM23 nucleoside diphosphate kinase 4)
- PCDH9 (protocadherin 9)
- PIP5K1B (phosphatidylinositol-4-phosphate 5-kinase type 1 beta)
- PLCB4 (phospholipase C beta 4)
- PTEN (phosphatase and tensin homolog)
- PTN (pleiotrophin)
- QPCT (glutaminyl-peptide cyclotransferase)
- RPL27A (ribosomal protein L27a)
- RPL37A (ribosomal protein L37a)
- RPS4Y1 (ribosomal protein S4 Y-linked 1)
- RRAGD (Ras related GTP binding D)
- SERPINB9 (serpin family B member 9)
- SFN (stratifin)
- SRC (SRC proto-oncogene, non-receptor tyrosine kinase)
- TPD52 (tumor protein D52)
- UCHL1 (ubiquitin C-terminal hydrolase L1)
- ZNF652 (zinc finger protein 652)

Decreased expression (24):
ITPR2 SCG5 KRT15 PTGS1 ENC1 CX3CR1 SNX7 SLC43A3 NOSIP GAGE3 NT5E MS4A6A VNN1 BCAT1 ISG15 KIT C2CD5 TIMP3 CLEC2B CCND1 PHLDA1 PAICS ODC1 XIST
